Organism: Homo sapiens
Source: Enrichr library RNAseq Automatic GEO Signatures Human
Set type: genes differentially expressed between conditions of a GEO RNA-seq study

Up-regulated or higher (250):
NPIPA1, HSPA4L, KLHL12, ZNF396, AIRIM, USPL1, PPID, CREBRF, CARS1, IARS1, TANC1, TCEA1P4, UNC5B, HSPA1L, MATCAP2, SLC38A2, TOM1L1, CGAS, RP11-834C11.7, RSL24D1, ATF2, NUDT4, DEDD2, TRIM4, GPX8,
SLC31A1, NCOA7, RP11-495P10.9, HSPBAP1, RGS2, CCDC136, DNAJC7, SLC1A5, AC138969.4, PER2, RAET1K, PCK2, TRIM25, GFPT1, AHSA1, RANGAP1, ST13, IFRD1, PKD1P6, ASNS, ACBD3, TMEM268, GPBP1, HSP90AB1, DDIT4,
TARS1, EIF1B, HEY1, HSPA1A, DGKE, ITPRIP, GFM2, DNAJB1, GABARAPL1, GRB10, ZNF473, KANSL1L, ZFAND2A, ABHD3, SLC5A3, S100P, SERPINH1, CACYBP, AFF1, AVL9, FKBP4, GOLGA6L9, ATP2C1, TYW3, STIP1,
PSAT1, ECE2, XPOT, N4BP2L2, ULBP1, NUDC, HIBCH, PKD1, GDF15, CENATAC, CHAC1, MRPL18, SMIM11, CCDC57, CXCL2, DAB2, CCPG1, P4HA2, ZSCAN29, UBC, ZNF26, RNF41, DNAJA1, AGTPBP1, IL20RB,
RAB33B, SLC6A9, DNAJB9, HSPH1, CLK1, NOTCH1, CFLAR, TENT4B, HSPA6, HSPA1B, CAP2, MIA2, HSD17B7, ADM2, CEBPG, HSPD1, CCDC174, CCN6, RBM22, CHD2, RP11-195E2.2, NFIL3, PHGDH, HSPA7, ZNF613,
BTF3L4, IRS2, KCTD18, CSRP2, ZFAND3, CNTNAP3B, DNAJB6, ZFYVE9, EPRS1, RHEBL1, SESN2, SLFN5, DDR2, PRKD2, DDIT3, UBE2B, PHYKPL, ZNF10, WARS1, NIBAN1, CWF19L2, SAMTOR, ZNF394, GPN1, TRIM2,
CBLB, GPHRB, HSPA13, MTX3, PMAIP1, DNAJB4, SH3RF1, GRPEL2, HERPUD1, RP1-168P16.3, TUBE1, XBP1, ACTRT3, HSPA5, AHR, HSPA8, CEBPB, ATF3, NKRF, SPHK2, MTHFD2, GARS1, ALKBH8, MMS22L, EIF5,
MXD1, CHORDC1, GPHRA, MBNL2, HOXB9, CHAF1A, ERRFI1, STC2, KDM4C, C4orf36, PDZD2, ACP3, AHSA2P, FXR1, RSRC2, KIAA0753, PAPPA2, NR1D2, C17orf67, HSPA4, MKRN2, BAG3, BCAT1, CTH, PPP1R15A,
GOT1, SLX1B, CTD-2521M24.13, OTULIN, SUGT1, ZNF674, MOCOS, CXCL8, ZBED3, FGF11, KCNT2, RP11-631M6.2, JDP2, NUPR1, ULK1, TMEM97, OGT, RP11-50D9.4, COXFA4L2, TCP1, RP11-1319K7.1, HSPA9, BLTP3A, ANKMY2, TCTN1,
FAM227A, EXOSC6, SNAP23, HSP90AA1, THAP5, EIF2AK2, ALDH1L2, ITGB3BP, DNAJA4, EIF2S2, AARS1, MINPP1, CCDC121, SH3BP2, SMARCA2, HSPE1, MARS1, ABCD4, TMEM107, TRIB3, RP11-210N13.1, NAALAD2, ZCCHC8, HUNK, CRYZ

Down-regulated or lower (250):
LGR4, GEMIN4, DLX1, H3-3A, PPIF, LMNB1, COPZ1, MRPS24, SKP2, NXN, TFAP2A, ZNF625-ZNF20, MRPS34, MT-ND5, CD151, GPR161, MT-CO1, GRAMD1A, LTBP4, CHCHD2, RHOT2, NAA10, SAMHD1, TMEM214, ANKRD52,
AGPAT1, UQCRC2, LPCAT1, TPCN1, DTYMK, USF3, TELO2, TLCD3A, FO538757.1, COX6B1, ZBTB7A, ADRB2, SLC35C1, GLIS1, FKBP5, MFAP2, LRRC45, SRRT, SUMO2, ARL5A, ELF3, EIF3I, PHPT1, PDE2A, DUSP7,
COX14, ALDOA, MT-ATP6, TIMM8A, GAPDH, ELAVL1, SLC39A10, ST6GALNAC6, LTA4H, MTRNR2L10, TMEM256-PLSCR3, EIF4EBP2, FNBP1, RAB2A, SINHCAFP3, C1QTNF3-AMACR, CDC20, FZD2, AGAP6, CCL2, KAT5, MT-ND4, MT-CO2, TUBG1, TUBB4B,
TEAD3, ATP5PB, MTATP6P1, CXXC4, LHX2, ATP1B1, COXFA4, KDELR1, SIN3B, CIC, RAD23A, HNMT, MTCL2, MT-ND3, CRIP1, MTCO1P12, CXXC5, UBE2L3, ABHD14B, NINJ2, CAPN15, FGFR4, CKB, SMIM11B, MTRNR2L6,
NIPA1, POM121, TMEM160, CCNE2, GSTM4, TM9SF1, SACS, ZNF92, C1orf35, U2AF2, FAM174C, C1QBP, VDAC3, COX5A, AMD1, GEMIN5, SLC6A6, CLPTM1, RPA1, COMMD1, NETO2, B3GNT9, UBE4B, SLC61A1, LGALS1,
SRM, SRSF2, PLP2, H1-1, UBL4A, RP11-415I12.2, CRIP2, NOTCH3, DERA, LEPROTL1, OGDH, RAB1B, TMEM38A, ARHGEF1, PLIN3, DBNDD2, RRP8, PHKG1, TUBB, DDT, AKR1C2, MTRNR2L8, NME2, CPNE2, FAM20C,
PRDX3, LRFN4, LDHA, TUBA1B, HIGD2A, MRPL23, PTMA, JAG2, EMP3, BMF, MT-ND1, MTND2P28, G3BP2, TRIM14, EDN2, ABCC10, MT-ND4L, IL31RA, AP2M1, MRPL51, HGSNAT, ARHGAP23, LYPLA2, MICOS13, EIF5A,
MAEA, SLCO5A1, PZP, MT-CYB, TRIM8, MRPS2, CYB5R2, WNT5A, PTPRJ, TSLIG3A, HDGF, NMU, NAT1, GADD45GIP1, CUL3, SFN, ABHD15, MRPL36, ISCU, CEP76, CCN3, SPINK6, ADGRE5, TCF7, TXN2,
S100A4, ITPA, CD59, RPL35, RBX1, NUDT3, LPCAT2, ELOA, FAM53B, RPS6KA1, GTF2A2, DBI, BUB1B, FBXO17, CFL1, CD44, MANSC1, RPL7A, IL27RA, PROC, RP11-1035H13.3, AC136289.1, SELENOT, MT-ND2, FBXO5,
TRAPPC1, KRT19, ABHD14A, KPNA2, LCA5L, MED31, ID1, SNRPD2, MT-CO3, ARLN, ACTR3B, DOLK, MTM1, PCDH7, PCOLCE2, YRDC, BCORL1, ANOS1, TBC1D1, MCRIP2, CAPNS1, DAZAP2, HTATIP2, SCPEP1, RP11-949J7.8

Gene set: Unfolded Matrix Pre-Rna Processing GSE75410 1
Study: GSE75410
